Organism: Homo sapiens
Source: Harmonizome dataset NIBR DRUG-seq U2OS MoA Box Gene Expression Profiles
Set type: drug perturbation
Association: gene-drug perturbation associations by differential expression of gene following drug perturbation
Measurement: gene expression by RNA-seq

Increased expression (4):
- DMGDH (dimethylglycine dehydrogenase)
- FAU (FAU ubiquitin like and ribosomal protein S30 fusion)
- ROMO1 (reactive oxygen species modulator 1)
- RPLP2 (ribosomal protein lateral stalk subunit P2)

Gene set: AA-98-MW52_0.01uM
Dose=0.01uM, Ibuprofen, Non-Steroidal Antiinflammatory Drugs;Cyclooxygenase-1 Inhibitors;Cyclooxygenase-3 Inhibitors;Cyclooxygenase-2 Inhibitors;NF-kappaB (NFKB) Activation Inhibitors targeting PTGS1, PTGS2 (Novartis, 3672)
Link: https://pubchem.ncbi.nlm.nih.gov/compound/3672
